Set: BRD-K79092138_NITROFURAZONE_HT29_6.0_h_10.0_um
Species: Homo sapiens
Database: Harmonizome dataset LINCS L1000 CMAP Signatures of Differentially Expressed Genes for Small Molecules
Set type: small molecule perturbation
Association: gene-small molecule associations by differential expression of gene following small molecule perturbation
Measurement: gene expression by L1000 assay

Increased expression (46):
RUBCNL, DMD, SELL, TIAM1, ZNF331, NID2, DHRS2, FN1, LGR5, CELF2, 1060P11.3, SERINC5, FABP7, RAB31, TGFBI, MFAP5, AKAP12, EFS, PKIG, IFITM1, MMP10, LRRN3, COMP, HBB, SGCB,
CEP350, NR4A2, CTSB, CCN3, LRRC15, COL11A1, SYNE1, CD24, DACT1, TLR7, FAM30A, COL10A1, SLC16A2, ST3GAL5, AHNAK2, DLK1, ATP10A, CASP10, H2BC8, CASP2, HDGFL3

Decreased expression (54):
- SPINK1 (serine peptidase inhibitor Kazal type 1)
- TXNL4A (thioredoxin like 4A)
- ENO1 (enolase 1)
- ADI1 (acireductone dioxygenase 1)
- MRPS35 (mitochondrial ribosomal protein S35)
- LYZ (lysozyme)
- ENOPH1 (enolase-phosphatase 1)
- LAP3 (leucine aminopeptidase 3)
- DUSP6 (dual specificity phosphatase 6)
- CNDP2 (carnosine dipeptidase 2)
- TRIM2 (tripartite motif containing 2)
- HNRNPD (heterogeneous nuclear ribonucleoprotein D)
- DNM1L (dynamin 1L)
- AKR1B10 (aldo-keto reductase family 1 member B10)
- HPCAL1 (hippocalcin like 1)
- DHX15 (DEAH-box helicase 15)
- CA2 (carbonic anhydrase 2)
- MMP7 (matrix metallopeptidase 7)
- ITGA6 (integrin subunit alpha 6)
- ASRGL1 (asparaginase and isoaspartyl peptidase 1)
- NOP16 (NOP16 nucleolar protein)
- S100A8 (S100 calcium binding protein A8)
- PPA2 (inorganic pyrophosphatase 2)
- SYPL1 (synaptophysin like 1)
- TM4SF1 (transmembrane 4 L six family member 1)
- CCNB1 (cyclin B1)
- PLBD1 (phospholipase B domain containing 1)
- DNAJA3 (DnaJ heat shock protein family (Hsp40) member A3)
- AKR7A2 (aldo-keto reductase family 7 member A2)
- SINHCAF (SIN3-HDAC complex associated factor)
- OSBPL1A (oxysterol binding protein like 1A)
- IMPA2 (inositol monophosphatase 2)
- HNRNPDL (heterogeneous nuclear ribonucleoprotein D like)
- CDC25B (cell division cycle 25B)
- TOX3 (TOX high mobility group box family member 3)
- ACAT2 (acetyl-CoA acetyltransferase 2)
- CTSA (cathepsin A)
- FABP4 (fatty acid binding protein 4)
- HAT1 (histone acetyltransferase 1)
- S100P (S100 calcium binding protein P)
- STUB1 (STIP1 homology and U-box containing protein 1)
- CXCL14 (C-X-C motif chemokine ligand 14)
- SLC35F2 (solute carrier family 35 member F2)
- HMGA1 (high mobility group AT-hook 1)
- CTNND1 (catenin delta 1)
- CNIH4 (cornichon family member 4)
- SLC75A1 (solute carrier family 75 member 1)
- HPGD (15-hydroxyprostaglandin dehydrogenase)
- ANXA4 (annexin A4)
- PDZK1IP1 (PDZK1 interacting protein 1)
- CYB5A (cytochrome b5 type A)
- SPRY2 (sprouty RTK signaling antagonist 2)
- SERPINB5 (serpin family B member 5)
- STIP1 (stress induced phosphoprotein 1)
